Gene list: CDK6 knockdown 96h HCC515
Species: Homo sapiens
Database: Enrichr library L1000 Kinase and GPCR Perturbations
Set type: genes differentially expressed after knockdown, knockout, mutation or overexpression of the named gene
Resource: https://clue.io/

Up-regulated or higher (300):
A4GALT, ABCF2, ACSL3, ADAM22, ADGRE1, ADM2, ALDOC, ALG8, ANGPTL8, ANKMY2, ANKRD26, AOC4P, AP4E1, AP5Z1, APOBEC3F, ARB2A, ARFGAP1, ARHGAP24, ASB7, ASMT, ATF7, ATG13, ATP1B4, ATXN7L1, AZGP1P1,
BBS7, BCL2L10, BEAN1, BRSK2, BTN2A2, C14ORF56, C5, C5AR2, CABP2, CACNB1, CAPN10, CCDC106, CCDC22, CCT6B, CDC14A, CFAP410, CFAP46, CHRD, CLCN1, CLEC16A, CPLANE2, CPLX2, CR1, CRACDL, CRK,
CSF2, CSTPP1, CUX1, CYTH3, DENND6B, DKFZP434A062, DNAH2, DNAH7, DNAI2, DNASE1L2, DOP1B, DRD3, DRICH1, DUSP21, DUSP3, DYNC1I1, EFNA2, ELOVL5, EN2, EPN1, ERC2-IT1, ESPN, EVX1, EXTL1, F2,
F7, FBP2, FBXO4, FGF21, FGF22, FOXD2, FOXD3, FOXL1, FOXP3, FRMD4B, FRMD8, GALNS, GALNT7, GDNF, GFER, GLI2, GLP1R, GLT8D2, GNAT1, GNAT3, GPC1, GSTM1, GSTZ1, GTF2I, GUCY2D,
H2AC4, H2BC15, H2BC3, HCG4, HERC4, HEXA-AS1, HLA-DOA, HLCS, HOXB8, HSD17B3, HUNK, HYAL4, ICAM1, ID2B, IDUA, IFNA6, IFT20, IKZF4, INO80D, IQCE, IQCK, ITGB3, KAT2A, KCNA2, KCNC2,
KCNC3, KCNC4, KCNK15, KIF3C, KIFAP3, KLK15, KRT34, KRTAP4-7, KRTAP5-8, LBX1, LCMT2, LHX5, LIG3, LIMA1, LINC00328, LINC01711, LIPA, LMTK2, LOC100131298, LOC100131532, LOC100294145, LOC400084, LOC647070, LOC92249, LPCAT3,
LRRC32, MAGEA8, MAGEB4, MAL, MAP4, MAPK4, MAPK8IP2, MASP1, MAST2, MEF2A, MFSD6, MKRN3, MLLT1, MLLT10, MNAT1, MRTFA, MTMR8, MTRF1L, MUC7, MVD, MYEF2, MYO7B, NAP1L2, NCOR2, NDUFA5,
NEU2, NMUR1, NOL10, NPAS1, NPHP1, NTN3, NUMA1, NYX, OMP, OR3A1, OVOL2, PAPSS1, PCM1, PDE3A, PDX1, PFKFB4, PGCKA1, PICK1, PIGP, PILRB, PIN1P1, PITPNA, PKIG, PKLR, PLAT,
POLDIP3, POLM, POLR2A, POLR2J2, POU2F1, POU2F2, POU3F3, POU3F4, PPEF2, PPFIA3, PPIP5K1, PPP1R7, PPT2, PRDM13, PRDM8, PRDX6, PRKAR2A, PRR4, PRSS1, PSG1, PSG11, PTGS2, RAB28, RAB9BP1, RASAL2,
RBMS2, RELA, RGS12, RHOB, RIN1, RNF187, RNF40, RPL10, RPL7, RPS27, S100A2, SCAND2P, SCARB1, SCG2, SCRIB, SEC14L4, SEL1L, SELL, SH2B1, SHB, SIRT3, SIX5, SLC12A4, SLC25A30, SLC25A42,
SLC35F5, SLC4A8, SLC66A3, SMYD2, SNAP25, SPTLC2, SPTLC3, SRC, SREBF2, SRRD, ST8SIA2, STEAP4, SYT12, TAAR5, TAF6, TAS2R14, TBC1D2, TBC1D29P, TBX2, TBX4, TGFBR1, TMA16, TMEM212, TMEM238L, TMPRSS6,
TP53AIP1, TRA2A, TRAPPC9, TRGV5, TRPC3, TSLIG2, TTLL5, TTPA, TUBGCP2, UBQLN4, ULBP1, VIM, VN1R1, VPS39, VPS53, WDR59, WFDC2, WHRN, XCR1, XYLB, ZBTB22, ZNF268, ZNF638, ZNF780B, ZNF81

Down-regulated or lower (300):
RRM2, PCDHGB6, ETFB, OCM2, RAVER2, FOXE3, TCOF1, SP3P, NSG2, GMEB1, TFEB, RPS23, NSFL1C, ADAMTS8, KLHL22, BOK, TH, UBE3B, SUOX, TNNI3K, TPMT, RPL9, CCHCR1, AGMAT, FMO6P,
KEAP1, USP29, MRGBP, FBXO21, TACC1, SHCBP1L, SPART, LOC100287483, SLCO1A2, CEACAM21, BMP15, AGXT, SNTG2, RPS4X, SH3TC2, DDR1, CKS1B, PTPN14, HTR3B, PTGER4, LYZL6, KIF18B, PRY, CCDC33, METTL13,
GABARAPL3, USP9Y, PPP2CB, HTR1D, DAPP1, SRSF10, COA7, MED8, CDC20, TRPM6, USP39, WDR25, SLC4A7, SPICE1, WDR7, DIP2A, RTN1, FSHR, RAI14, TSPY1, SLC17A2, CNNM2, SLC5A4, KRTAP1-3, KIF24,
CYLC2, GMEB2, TMC7, PHLDB1, GPX5, N4BP2L2-IT2, TPM3, MRPL13, ZSCAN12, ASAP2, SOX2, KRTAP9-9, ENDOU, TRD, PTPN22, BAZ2A, SNRNP35, PRM1, CIAPIN1, KRT32, ZCWPW1, HOXA2, ATP8B3, TBL2, GDF5,
DCX, TIAM2, CRHR2, NTRK2, RPL21, LOC441601, NTSR1, OR2F2, CSRP1, UBXN4, LINC00837, B3GALT5, LOC730227, OR2W1, GPR31, LOC145678, DTYMK, MOB1A, CCDC85B, CYP26A1, VENTXP1, GFOD2, IFNA16, HR44, ADRA1A,
CERNA1, NUP214, GRIN2B, PHLPP2, GNAS, EPHA5, C1D, USP2, SPSB1, VDAC3, SYNGR4, SUSD5, IFNA5, KLF10, FOXN3-AS2, MTMR7, C1orf21, SZRD1, PDE7B, DLGAP2, NPR2, ADGRL2, CDHR1, DNAJC16, PYGO1,
RS1, ADAM5, TAF7L, DERL2, MED27, HGFAC, VHL, ST8SIA3, ZNF180, TPT1, TAPT1, PRLR, DNA2, C2orf68, MRPL20, STMN4, ATXN1, CASP7, CCZ1, SLC26A10P, ADARB2, PAPOLG, NUP54, PRPF4, GAP43,
SEC24B, GDAP1L1, IFNA1, OR10C1, GON4L, CYP2A7, TEDC2, CYP2C19, RGR, PLSCR2, PCDHB17P, CHAT, GPC4, PCDH11X, ADCY10, ATF2, LDHAL6B, IL19, SBNO1, OR2J3, NT5E, H2AX, CPAP, RAP1GAP, PEG10,
GIGYF2, RORC, MC5R, RBM48, PPM1B, IL20RA, NOP16, FRMD1, PYHIN1, SLC6A5, OR2B6, FOXF2, FEM1C, TTK, EPPIN, GCM1, PFKFB1, GFM1, TMSB10, NOD1, KPNA2, CAPN11, RPN1, CMKLR2, DMC1,
MTMR1, TM2D1, TAAR3P, FGF16, TAL1, KLHL11, PCDHB6, OR12D3, OR5I1, ADRB1, PIAS1, KRT23, KLRF1, SLC22A17, PVT1, SLC35E2A, EYA3, BCAR3, OR2S2, CD80, SH3BP1, DNAJC8, PRRG2, ACRV1, CEP250,
LIPF, PRAMEF11, MUSK, MYOZ1, TPRKB, ZNF287, PAX9, CD6, MMP27, TSBP1, OR52A1, CYLC1, MT4, C3orf36, KRT37, METTL9, LY9, IL36A, YAP1, TFIP11, ADAM23, LINC00474, ABCD2, FIP1L1, PSMC1,
ZNF41, RPL17, USP19, VGLL4, LOC729799, ADAMTS20, PART1, ADAM20, CYP4A11, ADAM18, FBXO46, UCN, LILRP2, ZNF3, PPP2R2D, UBQLN3, PSORS1C1, RBBP6, CARM1, PCIF1, GNAO1, SLC25A31, ARAP2, CEBPA, KIF21B
